Organism: Homo sapiens
Source: Enrichr library LINCS L1000 Chem Pert
Set type: genes differentially expressed after treatment with a drug or compound
Resource: https://clue.io/

Up-regulated or higher (43):
- ABR (ABR activator of RhoGEF and GTPase)
- AK2 (adenylate kinase 2)
- AKT1 (AKT serine/threonine kinase 1)
- ALOX5AP (arachidonate 5-lipoxygenase activating protein)
- ANGEL2 (angel homolog 2)
- APPBP2 (amyloid beta precursor protein binding protein 2)
- ARHGAP32 (Rho GTPase activating protein 32)
- ARHGAP33 (Rho GTPase activating protein 33)
- BHLHE40 (basic helix-loop-helix family member e40)
- BLCAP (BLCAP apoptosis inducing factor)
- CARMIL1 (capping protein regulator and myosin 1 linker 1)
- CASP6 (caspase 6)
- CDC14A (cell division cycle 14A)
- CDKN2D (cyclin dependent kinase inhibitor 2D)
- CHAC1 (ChaC glutathione specific gamma-glutamylcyclotransferase 1)
- CLN5 (CLN5 lysosomal BMP synthase)
- CTRB2 (chymotrypsinogen B2)
- CYP2A7P1 (cytochrome P450 family 2 subfamily A member 7 pseudogene 1)
- EID1 (EP300 interacting inhibitor of differentiation 1)
- F3 (coagulation factor III, tissue factor)
- FUBP1 (far upstream element binding protein 1)
- GPD2 (glycerol-3-phosphate dehydrogenase 2)
- HBB (hemoglobin subunit beta)
- HBS1L (HBS1 like translational GTPase)
- HUS1 (HUS1 checkpoint clamp component)
- IFI44L (interferon induced protein 44 like)
- IGF2R (insulin like growth factor 2 receptor)
- IGFALS (insulin like growth factor binding protein acid labile subunit)
- IL22RA1 (interleukin 22 receptor subunit alpha 1)
- KLRC3 (killer cell lectin like receptor C3)
- NPM1 (nucleophosmin 1)
- PDE4DIP (phosphodiesterase 4D interacting protein)
- PHC1 (polyhomeotic homolog 1)
- PRDM2 (PR/SET domain 2)
- PROS1 (protein S)
- PSG3 (pregnancy specific beta-1-glycoprotein 3)
- PXMP2 (peroxisomal membrane protein 2)
- RAB21 (RAB21, member RAS oncogene family)
- RADX (RPA1 related single stranded DNA binding protein, X-linked)
- SNX6 (sorting nexin 6)
- TALDO1 (transaldolase 1)
- TANC2 (tetratricopeptide repeat, ankyrin repeat and coiled-coil containing 2)
- YME1L1 (YME1 like 1 ATPase)

Down-regulated or lower (17):
ACO1, ARID5B, ASGR2, BRCA2, CACNA1I, CASP1, CLN8, CLSPN, DYNLL1, EPHA3, ERBB3, GTF2E2, IRF5, LMO4, SESN1, SNHG20, UGDH

Gene set: CPC018 MCF7 24H-BRD-K03015355-10.0
